Organism: Homo sapiens
Source: Enrichr library LINCS L1000 Chem Pert
Set type: genes differentially expressed after treatment with a drug or compound
Resource: https://clue.io/

Up-regulated or higher (46):
NBR1, MNAT1, ERGIC3, AASS, CLN3, CDHR1, AAGAB, ABCA1, RASGRF1, GTF2E2, SIKE1, MEIS3P1, ATOSB, PLXNA1, CD40, NQO2, FOXF1, HCG4B, CCNA2, APOE, CHN2, CD81, RPL18, CEP97, EP300,
CYP2A7P1, CCDC144A, SYNGR3, DUT, MTMR7, CYP2C9, LOXL2, RFPL2, POLD4, SHTN1, PPP1R17, EDEM3, ADCY3, CACNA1I, ABAT, ANKRD12, CGGBP1, IQGAP1, ARHGEF17, GNG5, CASKIN2

Down-regulated or lower (43):
ADGRE3, ADRB2, ALDH3A2, AOX1, APOC4, APOD, AQP1, ARHGAP35, ARL1, ASGR2, ASMTL, ATXN7L1, BCAT1, BRCA2, C10orf95, CALU, CASP7, CDC14B, CNOT4, DCAF6, DEPDC5, DICER1, DSG2, EED, EFCAB14,
EIF4EBP1, ENPP1, FOLH1, GABRG2, GMDS, GPX1, HEATR1, HES1, ITGB4, KRT34, NPC1, PLPP1, PRKACA, RAB27A, SATB1, TEDC2, TGFBR2, ZNF821

Gene list: CPC005 VCAP 24H-ethacrynic acid-10.0
